Gene list: Embryonic Hescs Sirna-Mediated Hesc-Essential GSE103846 4
Species: Homo sapiens
Database: Enrichr library RNAseq Automatic GEO Signatures Human
Study: GSE103846
Set type: genes differentially expressed between conditions of a GEO RNA-seq study

Up-regulated or higher (250):
ABCB6, ABCE1, AC016739.2, ADAR, ALG6, ANKRD50, AP1S1, ARMH4, ATP5F1B, ATP5MF, ATP5MG, ATP9B, AURKA, BCL11A, BTBD7, C13orf42, C1orf21, CAPZB, CCNG1, CCNK, CD24, CDC37, CDC6, CETN2, CIRBP,
CNOT11, COL6A1, COX16, COX17, COX20, COX7B, CSE1L, CTD-2287O16.1, CTNND1, CTPS2, CYCS, DDX11, DDX21, DDX39B, DKC1, EGLN3, EGR1, EIF1, EIF1AD, EIF1B, EIF3H, ELOB, EMC4, ERG28, ERI1,
ETAA1, FASTKD2, FDFT1, FOS, FOSB, FSIP2, FTL, GALNT8, GAP43, GDI1, GLRX5, GNAS, GNPDA1, GRIN2D, GSTP1, GTF2F1, GTF2IP4, H3-3A, HAT1, HDGF, HHLA1, HJURP, HLA-A, HNRNPA0, HNRNPA1,
HNRNPC, HOMER3, HRH3, HSD17B10, IDO1, IFITM3, KARS1, KAT7, L1TD1, LARP7, LDHA, LDHB, LIG3, LIN28A, LOC102724560, MAPRE1, MARCKSL1, MAT2A, MCM6, MDH1, MDK, MED28, MGST1, MICB, MLF2,
MRPL47, MSMO1, MT-ATP6, MT-ATP8, MT-CO1, MT-CO2, MT-CO3, MT-CYB, MT-ND1, MT-ND2, MT-ND3, MT-ND4, MT-ND4L, MT-ND5, MT-ND6, MTATP6P1, MTATP8P1, MTCO1P12, MTCO3P12, MTHFD1, MTND2P28, MTND4P12, MTRNR2L12, MTRNR2L4, MTRNR2L8,
NDUFA2, NDUFA3, NDUFB10, NEFH, NME1, NOL11, NONO, NOP10, ORC3, PA2G4, PDHB, PFN1, PFN2, PHB2, PHF23, PHYKPL, PIP4K2C, POLR2F, POLR2L, POMP, PPIA, PPT2-EGFL8, PRDX1, PRDX6, PRKCG,
PRSS16, PSAT1, PSME3, PTMA, PTTG1, QRICH1, RACK1, RAN, RAP2B, RND2, RP1-37E16.12, RP11-572P18.1, RPL10A, RPL14, RPL17, RPL17-C18orf32, RPL21P75, RPL22, RPL23, RPL23AP42, RPL26, RPL27, RPL28, RPL32, RPL35A,
RPL37, RPL38, RPL4, RPL41, RPL5, RPL7, RPLP2, RPS14, RPS18, RPS19, RPS20, RPS21, RPS23, RPS27, RPS27A, RPS3, RPS4X, RPS6, RPS9, RRM1, RTRAF, SARS1, SCNN1A, SECISBP2, SELENOF,
SERPINB9, SET, SFSWAP, SHFL, SINHCAF, SKA2, SLC16A1, SLC7A3, SMIM7, SNRPB2, SNRPD2, SNX3, SOD2, SP2, SRRM1, SRSF5, SSBP3, SSR3, STARD7, STC1, STK4, SUMO3, SUPT4H1, SYNCRIP, TBC1D8B,
TCEA1, TERF1, TIMCC, TLCD1, TMEM106B, TMEM184A, TPI1, TPM3, TSPAN7, TUBA1C, TUBB4A, U2SURP, UBE2I, UCHL1, UTP14A, VAMP2, VDAC2, VGF, WDR75, YWHAE, YWHAZ, ZMYM3, ZNF121, ZNF542P, ZNF738

Down-regulated or lower (250):
AGRN NGFR HIP1 NAV2 SEC16A CHRDL1 TEX2 EPHA2 KMT2D SERPINF1 CNNM3 ID3 TSKU RIN1 COL18A1 CHCHD2 SRF PKM LRRC8A AC012314.2 SEZ6 UBR4 TUT1 CHD4 LAMA5
CNTNAP2 MCM10 ADCY3 FADS2 SLC35E2B CANT1 CIC TNFAIP2 VIM AC012314.6 PGAP2 MLXIP MYH9 RPS24P8 MRTFA DTX2 POM121C NUP210 SPEN SYNE4 RNF187 PLXND1 ELOVL1 FGFBP3 GLIS2
DDR1 MCHR1 TRRAP ZC3H7B RP11-1212A22.1 NEK6 RPL7A LIMK1 ABL1 TNKS ANGEL1 PSAP HNRNPL KIF1C AXL IGFBP2 MAN2A2 TKT PEG10 PTGIS LDLR ARHGAP22 LPP FBRSL1 AP2A1
EFNB2 NAV1 REV3L TEK MGAT4B SEPTIN9 BRI3BP CPNE2 DIP2B CA14 PRRT3 HTT CDH4 AC012314.1 AKNA AL513122.2 PRPF8 SERPINH1 CTBP1 FREM2 WIPI2 UBE2S HSPA5 ADAM19 FLNA
MAP1B EEF2 FZD7 TNFRSF21 LASP1 KMT2A DOT1L LRP1 CASKIN2 HSPG2 VCL NOS3 BCAR1 FASN GET4 DLG5 ITPR3 PKDCC RP11-20O24.4 SEMA6A CNN3 CNTFR PDK2 SERPINE1 SLC35F6
MMP19 KMT2C ZDHHC8 GNAL AC012314.4 PLXNA1 AC012314.3 PODXL PLXNB2 REEP2 HK1 SALL2 CACNA2D2 TTYH3 KRT8 MFAP2 HIPK2 TNS1 DHCR24 GIT1 PLEC USF3 RPL13 SYNGR2 COL26A1
FBN2 DUSP7 NECTIN1 DUSP5 SALL1 ARHGEF4 ALPL TRANK1 LGALS3BP TMUB1 LAMB2 CD24P4 LAMTOR1 PPP1R1A ALDOA TCF3 PLIN3 FLNC SELENON OSBPL10 ERGIC1 CD248 RTN4RL2 PDGFRB TOX2
PPT2 SLC25A39 HUWE1 ZSCAN10 FDX1 NOTCH2 TMEM184B KLHDC7A LA16C-431H6.6 MBOAT7 GCNT4 ERBB2 MAPKBP1 CHD7 SPRY4 NOTCH1 SACK1G CNN1 RNF122 GREB1 MCAM AHNAK COL4A2 PDZD4 CKB
PALLD SMARCA4 CD81 ZNF777 PDE6G COTL1 HAPLN3 FNDC10 DNAJB1 CEP250 SFN HDAC5 PAM RELA PRKDC AL078584.1 LY6E RPAP1 NOTCH3 CD320 SEPHS1 FAT1 GYG2 SLC7A8 EPS15L1
PDGFB VPS4A RBM14-RBM4 NLGN3 ANKRD52 MMP15 RP11-34P13.15 AC007192.4 CENPM BOK MGAT5 TNFRSF1A ADAT3 SLC29A1 SHISA5 HAS3 WNK1 DAG1 B3GNT7 SLC4A11 GDPD2 CYP26A1 PCSK7 INPP5J AC012314.5
